Set: CPC006 A375 24H-thioridazine hydrochloride-10.0
Species: Homo sapiens
Database: Enrichr library LINCS L1000 Chem Pert
Set type: genes differentially expressed after treatment with a drug or compound
Resource: https://clue.io/

Up-regulated or higher (81):
- ABR (ABR activator of RhoGEF and GTPase)
- ACBD3 (acyl-CoA binding domain containing 3)
- ADGRE5 (adhesion G protein-coupled receptor E5)
- ALDH1L1 (aldehyde dehydrogenase 1 family member L1)
- ALDH3A2 (aldehyde dehydrogenase 3 family member A2)
- ALPK1 (alpha kinase 1)
- ANK2 (ankyrin 2)
- ANXA2P1 (annexin A2 pseudogene 1)
- APOE (apolipoprotein E)
- ARHGAP28 (Rho GTPase activating protein 28)
- ARID4B (AT-rich interaction domain 4B)
- ASPH (aspartate beta-hydroxylase)
- ATRX (ATRX chromatin remodeler)
- BATF (basic leucine zipper ATF-like transcription factor)
- BNIP3 (BCL2 interacting protein 3)
- BTF3P11 (basic transcription factor 3 pseudogene 11)
- CA12 (carbonic anhydrase 12)
- CACNA1D (calcium voltage-gated channel subunit alpha1 D)
- CACNB2 (calcium voltage-gated channel auxiliary subunit beta 2)
- CACYBP (calcyclin binding protein)
- CBFA2T2 (CBFA2/RUNX1 partner transcriptional co-repressor 2)
- CBLL1 (Cbl proto-oncogene like 1)
- CCDC30 (coiled-coil domain containing 30)
- CCL17 (C-C motif chemokine ligand 17)
- CDC20 (cell division cycle 20)
- CDK2AP1 (cyclin dependent kinase 2 associated protein 1)
- CHAC1 (ChaC glutathione specific gamma-glutamylcyclotransferase 1)
- CHRDL1 (chordin like 1)
- CIZ1 (CDKN1A interacting zinc finger protein 1)
- CLCN7 (Cl-/H+ antiporter 7)
- CLPX (caseinolytic mitochondrial matrix peptidase chaperone subunit X)
- CLTA (clathrin light chain A)
- CXCL11 (C-X-C motif chemokine ligand 11)
- CYP2E1 (cytochrome P450 family 2 subfamily E member 1)
- DBH (dopamine beta-hydroxylase)
- DBI (diazepam binding inhibitor, acyl-CoA binding protein)
- DCAF6 (DDB1 and CUL4 associated factor 6)
- DCPH1 (damage control phosphatase 1)
- DDX4 (DEAD-box helicase 4)
- DEFB1 (defensin beta 1)
- DLGAP1 (DLG associated protein 1)
- DLGAP4 (DLG associated protein 4)
- DSG2 (desmoglein 2)
- EP400 (E1A binding protein p400)
- EPPK1 (epiplakin 1)
- EPS15L1 (epidermal growth factor receptor pathway substrate 15 like 1)
- FOXM1 (forkhead box M1)
- GCLC (glutamate-cysteine ligase catalytic subunit)
- GHR (growth hormone receptor)
- GMNN (geminin DNA replication inhibitor)
- HNRNPH2 (heterogeneous nuclear ribonucleoprotein H2)
- HUS1 (HUS1 checkpoint clamp component)
- IFT122 (intraflagellar transport 122)
- IGF1R (insulin like growth factor 1 receptor)
- IL22RA1 (interleukin 22 receptor subunit alpha 1)
- INTS9 (integrator complex subunit 9)
- ITGBL1 (integrin subunit beta like 1)
- KLHL20 (kelch like family member 20)
- KLHL27 (kelch like family member 27)
- KRT31 (keratin 31)
- LIMCH1 (LIM and calponin homology domains 1)
- LOC100170939
- MSH6 (mutS homolog 6)
- NAXD (NAD(P)HX dehydratase)
- NOTCH1 (notch receptor 1)
- NPR1 (natriuretic peptide receptor 1)
- NR3C1 (nuclear receptor subfamily 3 group C member 1)
- PTK2B (protein tyrosine kinase 2 beta)
- RPAP1 (RNA polymerase II associated protein 1)
- SHC1 (SHC adaptor protein 1)
- STK10 (serine/threonine kinase 10)
- TAF6 (TATA-box binding protein associated factor 6)
- TALDO1 (transaldolase 1)
- TANC2 (tetratricopeptide repeat, ankyrin repeat and coiled-coil containing 2)
- TENT4A (terminal nucleotidyltransferase 4A)
- THAP1 (THAP domain containing 1)
- TRIM2 (tripartite motif containing 2)
- UCP3 (uncoupling protein 3)
- USP22 (ubiquitin specific peptidase 22)
- YME1L1 (YME1 like 1 ATPase)
- ZNF132 (zinc finger protein 132)

Down-regulated or lower (35):
ANO10, GPLD1, COL4A6, SACK1E, COL5A1, HLF, CDC40, ATP8B4, BCR, DCAKD, AURKA, IFNA2, BOP1, ZNHIT6, STAT5B, CYP2A6, FERMT2, NMT1, CDKL5, ANXA3, GHITM, CAMSAP1, YJU2, AHNAK, ZNF79,
CIAO3, CDH18, GK, KIFBP, GPX7, NENF, ATP6V1D, FAM215A, ZNHIT2, GUCY1A2
